A549 RESVERATROL 10UM 72H
Homo sapiens, Enrichr library Sciplex Drug Perturbation Signatures 2025

Set type: genes differentially expressed after treatment with a drug or compound
Resource: https://jaspar.elixir.no/

Up-regulated or higher (500):
FBXW11, LIMCH1, UNC13A, NCOA7, ORAI2, PUS1, IFT81, LHFPL2, ERBIN, RPL15, YWHAQ, AP1G1, RPL34, REEP3, PPP4R3B, RARS1, MAP3K2, ARID1B, IRAK2, TMEM156, ATP8B1, PTPN12, GPD2, PDK4, ATAD2B,
RAP1GAP2, SMAD2, LRP11, TANC1, PPP3CC, ZBTB20, MMD, STK39, GGNBP2, GTF2IRD2B, SAMD4A, RNF111, GRAMD1A, GBE1, RAB1A, CST1, CSTPP1, GRB10, EPS15, ST8SIA4, APPL2, MED13, ARMC9, PCSK6, PCNX4,
NOP53, ZFP36L1, SRP68, PON2, IMMP2L, LRP10, SLK, SLC30A5, NINL, AGO2, ETF1, NT5C2, ITGB4, MYO9A, PAN3, UGGT1, UACA, YAP1, IQCB1, CHGB, GOLGA1, NTN4, TSPAN3, CPEB4, ATM,
TFPI, MCU, RPS6KA3, SUSD1, SMOX, CFLAR, LRP8, AKAP12, SIRT1, PRKX, WWP2, PTEN, ZFR, ITGAV, RASEF, RORA, ANKRD44, SEC23A, TMC5, DCAF7, SMOC1, CTBP2, PDE1C, ITGB5, LRMDA,
ZKSCAN1, RCAN3, RNF145, ECE1, IQCJ-SCHIP1, FILIP1, RPL12, RIN2, USP53, DNM1L, UBE2Z, PLEKHH2, DHTKD1, SKIL, CLU, CACNB2, POU2F1, GSE1, PSEN1, LDLRAD4, TTC3, RC3H1, ANK3, SOAT1, IGF2BP2,
CTDSPL, FBXW7, ALDH3B1, PCED1B, ACTN1, RABGAP1, KCMF1, SLC33A1, EIF4A1, TNRC6B, FGA, CTNNA1, ITPR2, MACROD2, NBEAL1, SPACA6, KHDRBS1, TSPAN14, P4HB, SEC24D, EML4, BMPR1B, HOMER2, SBF2, CUX1,
CNTNAP3, SMIM14, RPAIN, EXT1, ERC2, KAT6B, OPHN1, BMP6, ZZZ3, ARFGEF1, CHKA, MAML3, EVA1C, MCTP1, APPBP2, STXBP5, YWHAZ, EGR1, CUL3, FEZ2, GAB2, PLCB1, FSD1L, FNDC3B, CDK13,
MICU1, S100PBP, ATG13, KCNK1, ETNK1, LRRC41, GTPBP4, ARHGAP1, RALY, TCP11L1, CAMK1D, UNC5D, ZNF704, TRPC1, ERN1, DKK1, ABLIM1, GPCPD1, MINDY2, MED13L, WIPF1, PRKCA, FBXL2, SESTD1, RSL1D1,
UBE2E3, BPTF, STX5, TAOK1, KIF13B, AKAP13, DOCK5, RERE, SMAD3, KLHL5, SERINC3, SCMH1, CDC42BPB, HNF1A, METTL8, PDXDC1, RC3H2, SLC4A7, OPA3, KIF21A, ACBD6, CP, DENND4A, MYO6, GRID1,
FAM168B, TRIP12, ATXN2, LARP1, EGLN1, SHANK2, TANC2, PITPNC1, SLC38A2, MPG, PATJ, DENND5B, FAM107B, ALCAM, KLF12, USP32, TTC17, RASSF3, ARHGAP12, DNAH5, KYNU, FGG, PAPPA, ENOSF1, GOLGA3,
HEATR5A, UBE2E1, CMTM4, ARHGAP26, LRRFIP2, RACK1, TTC19, RNF19A, CHD6, NUFIP2, RHEB, NOL10, TMSB10, KIAA1549, PPFIBP1, PTGS2, NRG1, ARID1A, PPP1R9A, ACYP2, USP47, HGSNAT, GOSR1, NR4A1, BAZ2B,
TBC1D23, PIK3C2A, RBFOX3, AGR2, NR3C1, RIC8B, MYO1D, NFX1, SYT17, DOCK1, LMCD1, THSD4, EHBP1, ZMIZ1, SREBF2, CYRIB, KCNK6, ZFHX3, NBEA, NDUFS1, PTPRS, ATP2B1, MUC5AC, GTF2I, CSNK2A2,
STOX2, BICC1, FOXP1, EFNA5, RASA2, AFF4, ARHGEF28, HM13, MTUS1, JADE2, GOLM1, SLC23A1, LCLAT1, PHLPP1, HNRNPD, PRKD1, KIAA1958, HDAC5, NFAT5, SRSF4, SPRED1, NCOA1, MAP3K5, RALGPS2, THSD7A,
CD55, LITAF, RELB, PDE8A, RHPN2, CHORDC1, TTC7A, PPP6R2, BCAS1, PXMP2, PHF14, ARIH1, RIN3, PDGFD, GLG1, ADAM17, ARID4B, SCAF11, WWP1, SEC31A, HIBADH, PARVA, SLC12A2, CACNA1D, LGALS12,
NRP1, ABCD3, TP53, EPS8, PUM1, ZNF207, EVI5, SMYD3, TTC6, ABCC4, RPS6, ESYT2, GOLM2, TET3, TM4SF4, SLC41A2, DUSP16, MAP2K4, AGFG1, HSPB1, SNAP25, EBF1, FBXW4, PAFAH1B2, ZNF280D,
HDLBP, TMOD3, ITCH, WDFY2, CYB5B, MAPK1, GORASP2, ENOX2, TNPO3, ERBB2, SEL1L, PSME4, PAFAH1B1, PAPSS2, ATP2A2, TMEM263, CPPED1, RPS23, ADGRG6, AVL9, CNKSR2, ENSA, ZMYM2, ETFA, DNMT3A,
ARB2A, PLOD2, ZC3H14, FA2H, TCEA1, ZSWIM6, SCFD1, FBXO11, LRCH3, ATXN7, GTF3C2, RHOQ, ARHGEF2, VCAN, NECTIN2, KIAA1671, DPP8, FNDC3A, GOLGA4, TRIO, TP63, MYO18A, CCDC33, ENAH, KDM5B,
ZNF652, TRAF3, CDR2, RPL13A, FGB, CA8, SRGAP1, BTBD9, AP2B1, PTPRK, ETV6, WWC1, NF1, SHLD2, HIPK2, COA1, SLC7A1, ARID2, AMBRA1, GOLGB1, TGFBR2, PCMTD1, MFSD6, CNKSR3, TMEM165,
ANKRD11, CYP20A1, FN1, OSMR, PI4KA, PCDH9, MEF2A, EIF4G3, DIAPH2, ATOSA, GFPT1, GNB5, LPGAT1, MTA3, TFG, DSTN, FSTL4, ITGB1, MUC5B, ZNF292, CREB3L2, FGL1, RBPMS, NR1D2, CRIM1,
ABTB2, TNFAIP8, PLA2G4A, NIPBL, UTY, CA12, ZNF518A, WSB1, AHI1, GNB1, GAREM1, SVIL, MAPK6, SLC22A3, SUPT6H, ZHX2, CLIP1, UBE2Q2, BAIAP2L1, YAF2, SERINC5, SOS2, MYADM, MAP1B, RAB3GAP2

Down-regulated or lower (500):
AAK1, ABCC2, ABL2, ABR, ABTB3, ACACA, ACLY, ACSL3, ACTG1, ACTN4, ACTR3, AFG2A, AHCYL1, AKR1B1, AKR1B10, AKR1C1, AKR1C2, AKR1C3, ALDH1A1, ALDH3A1, ANAPC11, ANAPC16, ANAPC5, ANAPC7, ANKRD26,
ANP32B, ANXA1, ANXA2, ANXA4, AOPEP, AP3B1, ARHGAP11B, ARHGAP18, ARHGAP35, ARL15, ASCC3, ASH1L, ASPH, ASPM, ASTN2, ASXL2, ATG7, ATP1B1, ATP1B3, ATP5F1B, ATP5MC1, ATP6AP1, ATP6V0A1, ATRX, ATXN1,
AURKB, BABAM2, BAX, BAZ1B, BBX, BICDL1, BRCA1, BRI3BP, BRIP1, BSG, C5, CALM1, CALR, CAMKMT, CAPNS1, CBX5, CCDC47, CCDC88A, CCDC93, CCNI, CCT2, CD151, CDC25C, CDC42BPA, CDK5RAP1,
CDK5RAP2, CDK6, CELSR1, CENPE, CENPF, CENPK, CENPP, CEP290, CEP78, CEP89, CHCHD3, CHD7, CHD8, CHST11, CKAP5, CLASP1, CLIP2, CLIP4, CLPTM1, CLSPN, CLTC, CMC2, CMIP, CNNM1, CNTN1,
CNTNAP3B, COMT, COP1, COX6A1, COX8A, CPSF3, CREBBP, CRLF3, CSE1L, CST3, CTSB, CTSD, CYBA, CYP24A1, CYP4F11, DBF4, DBF4B, DDX17, DDX46, DENND1A, DHCR7, DHDDS, DIAPH3, DNA2, DNAJC1,
DNAJC5, DNM1, DOCK10, DROSHA, DSG2, ECT2, EEA1, EGFR, EIF5AL1, EIF5B, EMC10, ENO1, EP300, EPB41L1, EPHX1, EPRS1, ERI3, FADS2, FAM13A, FAM193B, FAM222B, FANCA, FANCI, FASN, FBL,
FBXO17, FGD6, FIGN, FKBP2, FLNB, FOSL1, FRAS1, FRK, FRMD3, FTH1, FTL, G3BP2, GABRB3, GALNT10, GAPDH, GARRE1, GCLC, GCLM, GCNT2, GFOD1, GGH, GJD3, GMDS, GNPDA1, GPATCH1,
GPC1, GPC6, GPX2, GSK3B, GTF2IRD1, H2AC6, HACD3, HCFC1, HDAC4, HDGF, HEATR3, HECW1, HELLS, HIF1A, HNF1B, HNRNPU, HP1BP3, HSD17B11, HSP90AA1, HSP90AB1, HSP90B1, HSPA5, HSPD1, IARS1, ICE2,
IGF1R, IGF2BP1, IGF2BP3, IGFBP4, IKBIP, INTS7, IQGAP2, ITGA6, JPT1, KATNBL1, KDM2A, KIF14, KIF20B, KIFC3, KNTC1, KPNA6, KPNB1, KRT18, KRT7, KRT8, KRT81, KTN1, LARS1, LDHA, LIN9,
LMNA, LPP, LRIF1, LRP6, LRRFIP1, LUC7L3, MACROD1, MAP2K7, MAPKAP1, MBTD1, MCM4, MCM5, MCM8, MDM2, MEGF8, MEGF9, MELK, METTL16, MFSD11, MGME1, MGST1, MGST3, MIS18BP1, MKI67, MLEC,
MLLT10, MMS22L, MRTFA, MTHFD1, MUSK, MYO19, MYO1E, MYOF, NAA25, NCAPD2, NCOA3, NDUFAB1, NEDD4, NEIL3, NFE2L2, NFIB, NPEPPS, NPRL3, NQO1, NR2F2, NR6A1, NRCAM, NRDC, NRIP1, NSMCE2,
NUAK2, NUCKS1, NUDC, NUP107, NUP155, NUP214, NUSAP1, OCIAD1, OGT, OLA1, ORC3, OSGIN2, PA2G4, PACSIN2, PAPOLA, PARD3, PCCA, PCDHB16, PCGF6, PCLAF, PCNA, PCNX2, PCSK5, PCSK7, PCYOX1,
PDCD11, PDCD6IP, PDE3A, PDE4B, PDE4D, PDE7B, PDIA6, PDLIM1, PELP1, PFN1, PHGDH, PIR, PITRM1, PKM, PLCH1, PLD3, PLEC, PLEKHA5, PLEKHA6, POFUT3, POLA1, POLK, POLR2A, POLR2L, POTEF,
PPHLN1, PPM1G, PPP1R12A, PRC1, PRDX1, PRKCSH, PRKD2, PRKDC, PROC, PRR11, PRRC2C, PSMA4, PSMB2, PSMC5, PSMD8, PTGR1, PTMS, PTPN11, PUM3, PXDN, PYGB, R3HDM1, RAB10, RAD18, RAD51B,
RAI1, RARB, RB1, RBL1, RBM15, RBM26, RBM47, RBMS1, RDX, RECQL, REV3L, RFWD3, RNF13, RNF213, RNFT2, RPL23A, RPL30, RPL31, RPL32, RPL35, RPL38, RPLP1, RPN1, RPRD2, RPS21,
RPS24, RPS3, RTN3, RTN4, RUSC2, S100A10, S100A11, S100A4, S100A6, SAMD8, SCD, SCFD2, SCN8A, SDCCAG8, SEPTIN9, SERPINE1, SETD2, SFTPA2, SGCD, SINHCAF, SKA2, SLC20A1, SLC20A2, SLC25A2, SLC25A5,
SLC31A1, SLC35B4, SLC35F3, SLC39A11, SLC3A2, SLC44A1, SLC45A4, SLC7A11, SLC7A5, SLTM, SMARCC2, SMC4, SNRNP200, SNRPD2, SP3, SPECC1, SPIDR, SPTBN1, SPTY2D1, SQLE, SQSTM1, SSR2, ST7L, STIL, STIM1,
STK38, SUMF1, SUMF2, SUMO1, SURF4, SYBU, TAC4, TAGLN2, TASP1, TBC1D2, TBC1D4, TBC1D5, TBL1X, TBX18, TCF7L2, TEAD1, TGIF1, TGOLN2, TK1, TKT, TMED3, TMEM120B, TMEM135, TMPO, TMTC3,
TNPO1, TNS3, TOP2A, TOP6BL, TOPBP1, TPCN1, TPI1, TPR, TPX2, TRAPPC9, TRIM28, TRPM7, TSKU, TUBA1B, TUBB, TUBB4B, TUFM, TXN2, TXNRD1, U2SURP, UBASH3B, UBB, UBC, UBE2E2, UBL4A,
UGDH, USP6NL, USP9X, UVRAG, VCL, VDAC2, VPS13C, VPS35L, VPS53, VPS72, WWC3, WWOX, XPO4, XPO6, XRCC4, YWHAE, ZC3H3, ZCCHC7, ZFAND3, ZMYND8, ZNF407, ZNF623, ZNFX1, ZNRF3, ZRANB3
